Organism: Homo sapiens
Source: CM4AI KOLF21J CRISPRi Gene Perturbation Atlas, Harmonizome

Up-regulated genes (246):
UHRF1, SLC6A17, NMUR2, ZACN, SLC37A2, TSHZ1, MAGEB17, S100A1, ABCA12, OR10A3, RIBC2, TCF21, RTN2, PLA2G2A, ZNF843, GAL3ST2, PCED1A, ANKRD63, TBX5, RPL35, FBXO44, TRPM1, PLB1, PTGS1, FCN3,
APLNR, UGT1A7, LDB3, PSKH2, ARX, SAMD15, CCDC152, UFSP2, RSPH4A, LIPF, SLC38A9, IBSP, PNMA5, PCDHGB3, NHP2, GCSAM, MDGA2, KCNT1, FAM153A, IL1R1, PDF, RORC, GOLGA6A, RHOXF2, C1orf232,
TEX12, TLDC2, KCNF1, SYT5, PDZD7, CALY, SERPINB4, PRR23A, TMCO2, CACNA1F, LEMD1, KRT12, LYRM4, PARK7, TEX38, SPNS3, GOLGA6L4, PXT1, CRYBA1, PKDREJ, RERGL, ANKRD33, ARMH2, AGBL5, FAM181B,
OPRL1, CHMP2B, LCLAT1, PCDHB12, CCDC107, ADGRF4, DYNLT1, PROZ, NKPD1, CAMK2B, GSTT4, RHBDD3, ZNF780B, NDUFA12, DEGS1, WDR64, S100A14, TNR, TAFA3, PCDHGA5, CRYGB, KCNJ15, ZAR1, RPS12, ABCA10,
ABHD1, NEURL3, RAD9B, HGD, ATP4B, TMEM156, LY6G6D, TAL2, DUSP13B, CTRC, KLK4, CCR7, RAVER1, SLAMF6, DRC1, FAM209A, ACKR1, SPACA5, RSBN1L, C7orf57, DRD2, MYOC, PPP3CA, IL21R, CFAP276,
MAGEB4, TBC1D19, PVRIG, AMER2, TMEM82, MYOD1, SPMIP9, GPR137B, TAS2R5, TIMM23, RPL28, MAPK11, SEZ6L, TM4SF1, GPR26, CHD3, KLHL1, DNAJC11, IL33, H2BC12, WDR4, JPH2, CCDC87, TEX48, OR11A1,
TRIML2, DYDC1, ANGPTL5, NXPH4, LGALS9, COX6A2, HS2ST1, EPHB1, ARSF, DECR1, IL32, CD68, CFAP97D1, CD22, PDE6A, SH2D6, TMEM217, PASD1, DRD5, CBLIF, SIAH2, RNF167, ZBTB45, PDCD1, RPL24,
ISYNA1, BLVRB, PLOD2, SPNS2, LENEP, CCDC166, GATA6, MOS, TRPV3, SPINK9, SMIM9, AZU1, ZBTB11, SHOX2, GCM2, AMDHD1, STMN4, NR1D2, RNASE9, VSIG10L2, VGF, PNKP, MLIP, TSKS, MITF,
ZNF404, H2AC11, MICOS10, CACNG1, RAB39B, CXorf65, C20orf202, TIGD3, CSMD3, PDE7B, VPS36, HTR6, CYP4A22, KCNA5, GRIA2, CPHXL2, MYPN, ZNF98, NPR3, RUNX3, MXRA5, TBC1D26, PDILT, FNDC9, BTNL8,
DGUOK, RANBP3L, CYSRT1, TRIM42, CKM, PCARE, APOBEC4, BMP2, APOD, OR10AG1, PCDHA2, PWWP3B, SLITRK1, CD34, OOSP1, PCDHGB4, CDH5, SPIB, PON1, C9orf152, PCGF2

Silenced gene: SLC39A3
